# BRD-K66453893

Organism: Homo sapiens
Source: Harmonizome dataset LINCS L1000 CMAP Chemical Perturbation Consensus Signatures
Set type: small molecule perturbation
Association: gene-small molecule associations by differential expression of gene following small molecule perturbation
Measurement: gene expression by L1000 assay

Increased expression (284):
SHB, PHAF1, CRIP1, HFE, LAMA3, MBTD1, LAMC3, CXCL14, ASPSCR1, KRT37, SYNJ2BP, GDNF, NR2F1, RFNG, ESRRB, PPEF1, RHBDL1, SCIN, SLC6A7, AGL, RET, RPL23AP7, FAM3A, CRHR2, TRADD,
NACAD, MAPK13, ADAMTSL2, OR2H2, CHAD, PDE11A, HTN1, TBX3, TBXA2R, ADAMTS3, MUC7, NLGN1, NOC3L, SPRYD7, AGRP, DSG1, KRT1, NPY2R, HOXA7, ETV3, OCM2, CRABP2, QTGAL, CST5, CCDC85C,
CCDC82, LPAR1, OPRM1, CMA1, PNMT, S1PR5, OPRPN, SLC1A7, PITX2, CD63, SLC22A11, KIF16B, PHC3, COQ8B, FGF3, TNIP2, HEXA-AS1, C5AR2, ANGPT2, LY6G6C, TH, AZGP1P1, OR2B2, ALOX12B, CD34,
EVA1B, VWA1, ZNF667, SLC5A1, DNAJC22, RXRG, IL36R, TRH, CNTNAP2, SBSPON, EDNRA, CHRND, GTF2H3, TMEM208, CLDN11, CTBP1, GUCY2D, DACH1, CYP17A1, COQ7, BBS10, TMEFF1, NRIP2, ACVRL1, HTR7P1,
CHRNB4, CALML3, CENPX, SMUG1, KARS1, FBN2, PIH1D1, LAGE3, FLCN, LORICRIN, POLR3G, COL13A1, UFM1, GABRG2, NR2F6, TP53AIP1, VEZT, NT5M, VSX1, SSPN, MAGIX, ARHGEF40, STXBP2, TRMT61B, LHX5,
CEP295, HHAT, PKP2, ACD, SOWAHC, BMP5, XPNPEP3, HYAL4, TPI1, PDE12, GLT8D2, ATF1, ZNF573, WNT1, PMVK, SHH, ASB8, AFF3, EDN3, ARL15, DAB1, C1orf21, ZFHX4, PPY2P, CEP112,
MMP27, UTS2, MMRN2, MTRR, HTN3, SGCE, ZNF721, RAB40AL, SPINK5, CACNA1E, EBF2, DUSP12, ACSF2, CACNA2D1, PDGFD, BDNF, TRMU, FOXF1, KCNN1, SCRN3, POPDC2, KXD1, DDC, SPOCK3, KRT33A,
FAM186A, RBM34, WFDC1, OGFOD1, CDADC1, VPS53, PCOLCE2, INVS, GNL3L, OGFOD3, ZNF571, STOML1, GSTT2, ESRRG, BMP4, SCN11A, ANGPTL7, GALNT6, FRMPD1, RARS2, EGFL7, NEUROG1, FOXF2, FN3K, DRD3,
GALNT8, LRRC49, MTMR8, TAF1B, EPB41L4A, OPN1SW, CHRNA6, KRTAP1-3, SAP30BP, SMR3B, REL, PCDH12, SLC13A2, TAS2R8, TNFAIP2, SLC4A8, EIF4E, PTPN13, MYRIP, TAS2R10, NDOR1, POLE2, CCIN, MUSK, PRLH,
DHRS7, TAF7L, CRYBB1, DOT1L, TRIM9, NEUROG3, MAB21L1, DBH, TSPAN9, DRAM1, GUSBP3, CNTN2, POLR1B, LOXL2, ZNF586, ZFP2, MYCT1, NEUROD4, TMEM268, DPEP2, DCAF16, SLC25A42, OXLD1, ZNF160, SLC8B1,
MAGED2, ZNF611, CD36, SRRD, ATP8B1, PIWIL2, SCN8A, GPALPP1, ASTN2, GATB, ADGRL3, ZNF484, OMP, ZNF112, RMND1, MTERF3, HGF, CCDC91, PFKFB4, TMEM204, ERC2, ADAM17, CABP5, USP27X, CDKL5,
RRP15, TRHDE, ADAMTS12, BPNT1, KCNQ2, MFSD11, PRR4, AIRIM, WNT11

Decreased expression (232):
GPNMB, GCNT1, TM9SF2, OSBPL9, WIPF2, SLAMF1, MALT1, NUP133, PRUNE1, SAMD9, PSMD6, FUCA1, PITRM1, AMBRA1, ELK1, GMDS, ZNF106, NRDC, THEMIS2, ANKHD1, SMC4, KHSRP, FOCAD, SRF, CKAP5,
GNB5, GFPT1, ERMP1, MAVS, STK17B, ADI1, LTA, EVL, ATP6V1A, GABPB1, GP1BA, PIK3R4, CGREF1, IL4R, CSPP1, ZNF646, NCOA3, BUB1, SLC37A1, FAU, GIGYF2, LAT2, SOX4, RRP1B, ATP2C1,
RAF1, ESD, FBXO46, CD38, RRAGA, PGM1, RRAGD, PASK, GLDC, SELP, USP24, VAV1, NDUFV2, SEPTIN11, OSBP, NPTN, CYP2E1, PDE4DIP, EPS15, TRAK2, DPP6, ZBTB14, PLA2G2D, KIDINS220, BCL7A,
MTFR1, TMBIM1, RSU1, MLXIP, RPL21, CHST4, MAGED1, GLI3, LMO7, SNPH, BAHD1, TRIP12, C2CD2L, LIG4, PLAA, PLPPR2, KHDRBS1, ZNF672, SPP1, RNF6, CEP76, EDRF1, BTF3P11, NAA50, IDE,
KMT5B, OTUD3, RNF146, ABCB6, TRPM4, INPP5A, RPS19, KLC2, BECN1, SUMO1, MYB, LMBRD1, DRC11, PUS3, CAB39, ZDHHC13, DGCR11, APH1B, TCEAL4, NSD3, TRIM33, PIK3CG, RAB2A, KIFC1, BICRA,
HMGXB3, HERC1, PLSCR1, ACAD8, BRD1, PNN, BBC3, TSG101, CSK, PDXDC1, MYCBP2, LPIN2, USP8, COL4A4, TUT4, NXF3, CPD, JAK2, LOXL1, EED, SIDT2, RPL19, CCR2, TUBG1, STIMATE,
ATP6V1H, IRF8, UVRAG, CCL18, NAPG, ING2, GTF3C5, DNAH7, RBM15B, MKI67, ASF1B, UBL3, TOB2, AFG3L2, ZNF318, WDR55, DAPK1, IFI30, MAD2L1BP, NCAPD3, KLHL21, CAMSAP1, GRAMD2B, FLI1, SETD1A,
SLC30A9, SLC9A6, CAPN7, SLC9D1, UBE4B, ATP6V1B2, PIK3R1, OBSL1, MFGE8, BIK, MPZL1, MACROH2A1, RPL29, RPAP1, GPR107, NPHP4, PLA2G7, NBPF10, PURA, CMTR1, FOXJ1, TNC, DAG1, P4HA2, TIAL1,
CAPN1, TPP2, AFG2B, SLC7A8, RPS21, ZNF592, CFAP298, RPL8, ETFA, ELL, SMARCA4, UBE2S, SAC3D1, AKAP9, COPS8, KDM1A, STK26, NAXD, CORT, BACH2, RPL7A, SMARCA5, TALDO1, CPSF1, MXD1,
MS4A1, C21orf91, ACP2, H2BC21, VCP, PAX9, MAPK6
